fursultiamine-2929
Homo sapiens, Harmonizome dataset CMAP Signatures of Differentially Expressed Genes for Small Molecules

Set type: small molecule perturbation
Association: gene-small molecule associations by differential expression of gene following small molecule perturbation
Measurement: gene expression by microarray

Increased expression (100):
- ABCA7 (ATP binding cassette subfamily A member 7)
- ADA2 (adenosine deaminase 2)
- ALDOB (aldolase, fructose-bisphosphate B)
- ANO2 (anoctamin 2)
- APOC1 (apolipoprotein C1)
- ARHGDIG (Rho GDP dissociation inhibitor gamma)
- ATP8A2 (ATPase phospholipid transporting 8A2)
- AVPR1B (arginine vasopressin receptor 1B)
- C11orf16 (chromosome 11 open reading frame 16)
- CACNB1 (calcium voltage-gated channel auxiliary subunit beta 1)
- CARD10 (caspase recruitment domain family member 10)
- CATSPERZ (catsper channel auxiliary subunit zeta)
- CAV2 (caveolin 2)
- CCDC134 (coiled-coil domain containing 134)
- CCDC92 (coiled-coil domain containing 92)
- CDC5L (cell division cycle 5 like)
- CLDN11 (claudin 11)
- CLTA (clathrin light chain A)
- COBLL1 (cordon-bleu WH2 repeat protein like 1)
- COL4A3 (collagen type IV alpha 3 chain)
- CST2 (cystatin SA)
- CYP3A5 (cytochrome P450 family 3 subfamily A member 5)
- DHX34 (DExH-box helicase 34)
- DLC1 (DLC1 Rho GTPase activating protein)
- ELSPBP1 (epididymal sperm binding protein 1)
- EPHB3 (EPH receptor B3)
- EPN2 (epsin 2)
- FLVCR2 (FLVCR choline and putative heme transporter 2)
- FOXRED2 (FAD dependent oxidoreductase domain containing 2)
- GLRA1 (glycine receptor alpha 1)
- GSK3A (glycogen synthase kinase 3 alpha)
- HLA-DPA1 (major histocompatibility complex, class II, DP alpha 1)
- HMG20B (high mobility group 20B)
- HOXA11 (homeobox A11)
- IFNA14 (interferon alpha 14)
- IGFBP5 (insulin like growth factor binding protein 5)
- IL1RN (interleukin 1 receptor antagonist)
- IL22 (interleukin 22)
- IL27RA (interleukin 27 receptor subunit alpha)
- INSL5 (insulin like 5)
- KRT8 (keratin 8)
- LENEP (lens epithelial protein)
- LHFPL6 (LHFPL tetraspan subfamily member 6)
- MAP4 (microtubule associated protein 4)
- MT4 (metallothionein 4)
- NF2 (NF2, moesin-ezrin-radixin like (MERLIN) tumor suppressor)
- NFKB2 (nuclear factor kappa B subunit 2)
- NINJ2 (ninjurin 2)
- NNAT (neuronatin)
- NPTX2 (neuronal pentraxin 2)
- OAS1 (2'-5'-oligoadenylate synthetase 1)
- OGFR (opioid growth factor receptor)
- OLFML2A (olfactomedin like 2A)
- OR10H1 (olfactory receptor family 10 subfamily H member 1)
- PCBP4 (poly(rC) binding protein 4)
- PKP3 (plakophilin 3)
- PLA2G6 (phospholipase A2 group VI)
- PLAAT2 (phospholipase A and acyltransferase 2)
- PLAC4 (placenta associated 4)
- PMEL (premelanosome protein)
- PPP1R13L (protein phosphatase 1 regulatory subunit 13 like)
- PRDM1 (PR/SET domain 1)
- PRELP (proline and arginine rich end leucine rich repeat protein)
- PRF1 (perforin 1)
- PRKACG (protein kinase cAMP-activated catalytic subunit gamma)
- RAB40B (RAB40B, member RAS oncogene family)
- RAP1GAP2 (RAP1 GTPase activating protein 2)
- RBM17 (RNA binding motif protein 17)
- REPS2 (RALBP1 associated Eps domain containing 2)
- RGS10 (regulator of G protein signaling 10)
- RGS5 (regulator of G protein signaling 5)
- RPS11 (ribosomal protein S11)
- SCARF1 (scavenger receptor class F member 1)
- SEMA4C (semaphorin 4C)
- SIN3B (SIN3 transcription regulator family member B)
- SLC17A7 (solute carrier family 17 member 7)
- SLC48A1 (solute carrier family 48 member 1)
- SLIT1 (slit guidance ligand 1)
- SLN (sarcolipin)
- SORBS3 (sorbin and SH3 domain containing 3)
- SPOCK2 (SPARC (osteonectin), cwcv and kazal like domains proteoglycan 2)
- SPTLC2 (serine palmitoyltransferase long chain base subunit 2)
- STYK1 (STY kinase 1)
- SYN2 (synapsin II)
- TBXA2R (thromboxane A2 receptor)
- TGM2 (transglutaminase 2)
- THBS1 (thrombospondin 1)
- TJP1 (tight junction protein 1)
- TONSL (tonsoku like, DNA repair protein)
- TRAF1 (TNF receptor associated factor 1)
- TRPA1 (transient receptor potential cation channel subfamily A member 1)
- TSC2 (TSC complex subunit 2)
- URB1 (URB1 ribosome biogenesis factor)
- VIPR2 (vasoactive intestinal peptide receptor 2)
- VWF (von Willebrand factor)
- WIZ (WIZ zinc finger)
- WNT16 (Wnt family member 16)
- XYLB (xylulokinase)
- ZC3H13 (zinc finger CCCH-type containing 13)
- ZNF177 (zinc finger protein 177)

Decreased expression (98):
PECR, TMEM209, IP6K1, IRAK4, TROAP, HCAR3, GEMIN6, ZNF770, MCOLN1, TMEM134, SOHLH2, RPS6KB2, THAP10, QTRT1, POLM, VPS54, REV3L, CYBRD1, EGR2, TMOD3, AOAH, MINDY3, MYBL1, SUCLA2, ZNF468,
DOLK, TTC33, CAAP1, FNBP1L, FADD, PPDPF, GK3, CSNK1G3, RIPK1, ARRB1, HSD17B10, PANX1, MDM4, USP32, ZNF813, RINT1, MTHFD2L, ENAH, TRIM9, MTG1, EPHX1, LRCH1, RBM41, PIM2, THOP1,
SMPDL3A, SMG1, LINC00115, VCPKMT, GSTM3, CBY1, GRINA, ARID4A, THAP1, TSPYL2, PRRG4, TRMT11, TMEM260, FAM8A1, PDZD7, CHKB, SLC27A5, DYNC1LI1, COX7A2L, MCM9, TSPOAP1, GPR63, IFT56, DHDDS, SLC25A40,
MPDU1, GJA1, TRPV2, ARF5, TBCCD1, PKN1, SLC38A6, RAB8B, PLA2G12A, ZNF322P1, PLA2G4A, RTL10, CCDC88C, TLE5, VILL, ZNF302, TSC22D1, AHCTF1, GUSBP3, UPP1, ARHGEF1, ARMC7, TLR6
